Gene set: GSE255432 6 V 2 IMEGLIMIN MOUSE
Species: Mus musculus
Database: Enrichr library RummaGEO DrugPerturbations 2025
Study: GSE255432
Set type: genes differentially expressed after treatment with a drug or compound
Resource: https://rummageo.com/

Up-regulated or higher (1086):
A4galt, Abcb1b, Abcc1, Abcc5, Abcg1, Abitram, Ablim1, Acap3, Ackr1, Acot9, Actb, Actg1, Acvr1c, Acvrl1, Adamts10, Adamts12, Adamts9, Adcy4, Adcy6, Adcyap1r1, Adgrb2, Adgrd1, Adgre5, Adig, Adipoq,
Adora2a, Adprh, Adra1d, Adrb3, Aebp1, Afap1, Aggf1, Agk, Agpat1, Agps, Ahi1, Ahnak, Aida, Aif1l, Ak8, Akap7, Akr1b1, Akt3, Aldh18a1, Aldoa, Amotl1, Anapc5, Ankrd11, Ankrd13a, Ano6,
Ano8, Anxa2, Anxa3, Ap3m2, Aplnr, Apol6, Arf3, Arhgap1, Arhgap20, Arhgap31, Arhgdia, Arhgef10, Arhgef2, Arhgef40, Arl2, Arl2bp, Arl8a, Armc8, Armcx2, Arpc1b, Arpc4, Arrb1, Arsj, Art3, Asap1,
Asb1, Ascl1, Aspn, Asxl3, Atp10a, Atp1b3, Atp2a3, Atp2b4, Atp8a1, Atp8b2, Axl, B3galt2, B3gnt9, B4galt4, Bcam, Bcat1, Bckdk, Bcl2l10, Bcl7b, Bclaf3, Bean1, Begain, Bend6, Blcap, Bnc2,
Bpifb6, Brd9, Brms1l, Btnl9, Bzw2, C1qtnf7, Ca4, Ca5b, Cabin1, Cables1, Cacna1c, Cacna1e, Cacna2d1, Cadm2, Calca, Calm3, Camk2d, Camkk2, Capn12, Capzb, Cass4, Castor2, Casz1, Cavin1, Cavin2,
Cbfa2t3, Cbx6, Cc2d1b, Ccdc102a, Ccdc170, Ccdc34, Ccdc42, Ccdc69, Ccdc80, Ccdc82, Ccdc85a, Ccdc88a, Ccm2, Ccnd2, Ccnd3, Ccser1, Cd109, Cd164l2, Cd200, Cd274, Cd300lg, Cd34, Cd63, Cdc23, Cdc42,
Cdc42ep3, Cdh23, Cdh9, Cdk14, Cdkn2b, Cdon, Cdsn, Celf2, Celsr3, Cenpc1, Cenpt, Cep112, Cep126, Cep128, Cep170, Cep41, Cers4, Cers5, Cfap99, Cfd, Cfl1, Chd4, Chl1, Chml, Chst1,
Chst11, Chst14, Chtf8, Cidec, Cimap1c, Cimip6, Ckap4, Clasp1, Clasp2, Clcn6, Cldn5, Clec3b, Clip2, Clip3, Clstn1, Cmklr1, Cmtm3, Cmtm5, Cmya5, Cnga4, Col1a2, Col23a1, Col3a1, Col4a1, Col6a1,
Coro1c, Cox4i2, Cpa3, Cpe, Cplx1, Cpne1, Cpne2, Crip1, Crispld2, Crtac1, Crtap, Csnk1e, Cspg4, Csrp1, Ctbp1, Ctbp2, Ctdspl, Ctps2, Cttnbp2nl, Cuedc1, Cuedc2, Cul9, Cyb5r1, Cyria, Dab2ip,
Dcaf4, Dchs1, Dcst2, Dctd, Dctn5, Dctn6, Ddr2, Dennd5a, Dgat1, Dgkd, Dgke, Dgkh, Dip2a, Dipk1a, Dipk2b, Diras2, Disp1, Dlc1, Dlgap4, Dmkn, Dnai2, Dnai4, Dnajb5, Dnajc6, Dnajc8,
Dnm1, Dnm2, Dnmt3l, Doc2b, Dock11, Dock9, Dok2, Dok4, Dpt, Dpysl2, Dpysl3, Drd1, Dsel, Dtx2, Dtx3, Duox1, Dusp26, Dync2li1, Dynll1, Ebf1, Ebf2, Ebf4, Ecscr, Efcab8, Efcab9,
Eftud2, Egfl7, Egflam, Ehbp1l1, Ehd2, Ehd4, Eid1, Eif4e3, Eif5a2, Elavl2, Elmo2, En1, Endou, Endov, Enoph1, Enox1, Enpp2, Ensa, Entpd1, Epb41l1, Epb41l2, Erln, Ess2, Esyt1, Eva1b,
Evc2, Evi5l, Exoc2, Eya2, Ezh1, F2rl3, Faap20, Fabp4, Fam110d, Fam117b, Fam131b, Fam181b, Fam204a, Fam217a, Fam219b, Fam43a, Fam89b, Far1, Fat4, Fbn1, Fbxl7, Fbxo10, Fbxo28, Fbxo39, Fcrl2,
Fes, Ffar2, Ffar4, Fgf10, Fgf11, Fgf14, Fgfr1, Fgfrl1, Fhod1, Filip1l, Fkbp10, Fli1, Flii, Flna, Fmnl3, Fndc10, Frmd6, Fry, Fsd2, Fundc2, Fut8, Fzd4, G6pc3, Gal3st4, Galnt16,
Galnt18, Garre1, Gfod1, Gga2, Ggps1, Ggt5, Ggta1, Gipr, Git1, Git2, Glb1l, Gli2, Glis1, Gls, Glt8d2, Gltp, Gnai2, Gnb1, Gnb2, Gnb4, Gng10, Gng2, Gng7, Gnpda2, Golm1,
Gpc2, Gpr137b, Gprasp3, Gpx3, Gramd1b, Gramd4, Grb10, Grin2d, Grk5, Gsn, Gyg1, Gys1, H1f10, Hcar1, Hcar2, Hcn4, Hdac1, Hdac2, Hdac7, Hddc2, Hdgfl2, Hdgfl3, Heg1, Helz, Herc3,
Hid1, Higd1b, Hip1, Hivep2, Hivep3, Hk1, Hmgn2, Hmgn3, Cpd, Homer3, Hoxa10, Hoxa4, Hoxa6, Hoxa7, Hoxb4, Hoxb8, Hoxb9, Hoxc4, Hoxc5, Hoxc6, Hoxc8, Hoxd4, Hoxd8, Hoxd9, Hrct1,
Hs3st1, Hsd11b2, Hspg2, Icam2, Idh3a, Ids, Idua, Iffo1, IFI27L2, Ifngr1, Ift57, Igf1r, Igfbp5, Igfbp6, Igsf8, Il10rb, Il17rd, Il1rl2, Ilf2, Impdh1, Inhbb, Inka1, Inpp5k, Ipo9, Iqgap1,
Irak3, Irx2, Islr2, Itgbl1, Itih5, Itm2c, Itpkb, Itpripl2, Jag1, Jak3, Jcad, Jph2, Katnb1, Kcna1, Kcna5, Kcna6, Kcnb1, Kcnc2, Kcnd3, Kcne5, Elk3, Kctd10, Kctd19, Kctd5, Kdm1a,
Kdm4b, KIAA0408, Kif3c, Kit, Kitl, Klc1, Klf4, Klf7, Klf8, Klhdc9, Klhl26, Krt36, Ksr1, Ktn1, Lama2, Lama4, Lama5, Lamb1, Lamc1, Lamtor3, Lca5l, Ldaf1, Ldb1, Ldhb, Leprot,
Leprotl1, Lgals12, Lgi4, Lhx8, Limk2, Lims1, Lipe, Lmo1, Lnpep, Lonrf2, Lpl, Lrch2, Lrch3, Lrrc36, Lrrc3b, Lrrc4, Lrrc49, Lrrc8b, Lrrc8c, Lrrk2, Lrrn2, Lrrn4cl, Lsm14a, Lsm3, Ltbp1,
Ltbp3, Lurap1, Lxn, Ly6h, Lynx1, Lzic, Maf1, Magi2, Mall, Maml2, Man2a2, Maneal, Map1b, Map1s, Map3k12, Map3k3, Map4k4, Map7d2, Mapk7, Mapre1, Mapre2, Marcks, Mark2, Mast4, Mbnl1,
Mc2r, Mcam, Mcrip1, Mdp1, Med30, Meis3, Meox1, Meox2, Mettl24, Mex3d, Mfap2, Mfge8, Mfng, Mgat4a, Mgst2, Micu3, Mllt3, Mmp2, Mmrn2, Mob1a, Morn3, Mpp2, Mrgprg, Msantd3, Msantd7,
Msn, Msto1, Msx1, Mta3, Psap, Mthfsd, Mtss2, Mturn, Mutyh, Mvb12b, Mycbp2, Myh1, Myh2, Myl1, Mylip, Myo1c, Myo5a, Myo9a, Myof, Myom1, Naaa, Nap1l1, Nap1l4, Nap1l5, Nat8l,
Nav1, Nbea, Nck2, Ncoa7, Ndrg1, Ndrg3, Ndrg4, Necap2, Nedd9, Negr1, Nenf, Neurl1b, Nfatc4, Nhsl2, Niban1, Nid1, Nin, Nipsnap2, Nkain1, Nlgn2, Nnat, Nod1, Nod2, Nol4l, Nos1,
Nos2, Notch1, Notch3, Nova1, Npas4, Npdc1, Npr1, Ntan1, Ntng2, Ntrk2, Nucb2, Nudt3, Nup188, Nup205, Nup214, Nup93, Nxn, Nxpe4, Ofd1, Olfml2b, Ophn1, Orc2, Orc6, Osbpl5, Otop1,
P2rx6, Pabpc1l, Pacs1, Pacs2, Pak2, Palm, Paqr4, Parp6, Pbxip1, Pcdh19, Pck2, Pde1a, Pde5a, Pde7a, Pdgfd, Pdk3, Pdlim4, Pdzd2, Peak1, Pear1, Pecam1, Penk, Pfkp, Phactr2, Phc1,
Phf1, Phf20, Phldb1, Phlpp2, Phrf1, Pias3, Piezo1, Pik3r3, Pik3r6, Pkm, Pkmyt1, Pkn1, Pkn3, Plaat3, Plaat5, Plaur, Plcd1, Plcd3, Plcg1, Plekha1, Plekhb2, Plekhg1, Plekhg2, Plekhg4, Plekhg5,
Plekhm1, Plekhm2, Plekhm3, Plekho2, Plgrkt, Plin1, Plin4, Plk4, Plp2, Plppr4, Plscr3, Plxdc2, Plxna3, Plxnd1, Pmfbp1, Pnpla2, Polr2d, Rbp7, Popdc2, Pou6f1, Ppip5k1, Ppm1m, Ppp1r12b, Ppp1r12c, Ppp1r14b,
Ppp1r18, Ppp1r1a, Ppp1r9b, Ppp2r1b, Ppp2r2a, Ppt1, Prag1, Prdm16, Prelp, Mbp, Prkaa1, Prkch, Pkd1, Prkx, Prmt1, Prmt2, Prnp, Procr, Prr12, Prr32, Prrc2a, Prrc2b, Prrt2, Prrx2, Prss12,
Prss51, Prss55, Tep1, Pgf, Ptpa, Ptpn14, Ptpn4, Ptpre, Ptprm, Ptpro, Ptprs, Pwwp3a, Pxdn, Pycr2, Pygb, R3hdm4, Rab11fip4, Rab11fip5, Rab2b, Rab33b, Rab35, Rab6b, Rab9b, Rad18, Radil,
Ralgapa1, Ralgapb, Ralgds, Rap1b, Rap1gds1, Rap2b, Rapgef1, Rapsn, Rasa2, Rasa3, Rasa4, Rasl12, Rb1, Rbl1, Rbm3, Rbm45, Rbms3, Rbmx2, Rcn1, Rcan3, Rcn2, Rcor2, Recql, Reep2, Reep5,
Ret, Retn, Rflnb, Rgcc, Rgl2, Rgmb, Rgs12, Rgs18, Rgs5, Rgs7bp, Rhoq, Ric8a, Rims4, Ripor1, Rnf144a, Rnf145, Rnf150, Rnf41, Ro60, Ror2, Rpap3, Rps6ka2, Rps6ka3, Rps6ka4, Rps6ka5,
Rrad, Rrm2b, Rtl6, Rtl9, S100b, Samd12, Cd36, Sccpdh, Scel, Scg3, Scn3b, Scn7a, Sdccag8, Sec14l1, Sec24b, Sema5a, Sema7a, Septin7, Setd7, Sfxn3, Sfxn4, Sgcb, Sgcd, Sgsh, Sh2d3c,
Sh2d6, Sh3bp4, Sh3glb1, Sh3glb2, Sh3kbp1, She, Shisa4, Shox2, Sik1, Sik2, Sipa1l3, Sirpa, Six1, Slamf9, Slc1a5, Slc22a14, Slc25a19, Slc25a35, Slc25a36, Slc25a4, Slc27a1, Slc29a3, Slc29a4, Slc2a12, Slc35a4,
Slc35e4, Slc35f3, Slc36a2, Slc39a10, Slc41a1, Slc4a11, Slc4a3, Slc52a2, Slc5a3, Slc75a1, Slc7a10, Slc7a1, Slc7a6, Slc9a1, Slc9a5, Slit3, Sncaip, Sncg, Snx1, Snx11, Snx12, Snx17, Snx6, Socs5, Sorbs1,
Sort1, Sox10, Sparc, Sparcl1, Spata6, Specc1l, Spef1, Spindoc, Spmip11, Spon1, Sprtn, Sptbn1, Add1, Sri, Srpk2, Srpx, Ss18, Ssbp2, Ssbp4, Ssu2, St3gal2, St6galnac2, St8sia6, Stac, Stambpl1,
Stat6, Stc2, Stk39, Stmn4, Stx16, Stx1a, Stx6, Stxbp1, Sufu, Sulf1, Sulf2, Sult2b1, Sumo2, Sun1, Svbp, Sycp2, Syncrip, Synj1, Synm, Sypl2, Tagln2, Tank, Tapbp, Tbc1d10b, Tbc1d20,
Tbc1d21, Tbc1d23, Tbc1d4, Tbx15, Tcerg1, Tcerg1l, Tcf12, Tcf15, Tcf7l2, Tchp, Tctn1, Tctn3, Tead2, Tecpr1, Tent5a, Tfpi, Tgfbr2, Tgfbr3, Thbs3, Thra, Thsd7a, Tiam1, Timp2, Timp4, Tle3,
Tll1, Tln1, Tlnrd1, Tm4sf5, Tm6sf1, Tmc5, Tmcc2, Tmeff1, Tmem156, Tmem165, Tmem179, Tmem181a, Tmem182, Tmem255b, Tmem35a, Tmem43, Tmem50b, Tmem87a, Tmem95, Tmod2, Tmod3, Tmsb10, Tmtc1, Tmx3, Tnfaip8,
Tnfrsf8, Tnfsf10, Tnip1, Tnnc2, Topaz1, Tor3a, TP63, Tpm3, Tpm4, Tppp3, Traf7, Trappc10, Trappc2, Trarg1, Trib2, Trim3, Trim35, Trim47, Trim62, Trim68, Trim69, Triobp, Trp53i11, Trp53i13, Trps1,
Tsc22d4, Tshz2, Tspan11, Tspan13, Tspan15, Tspan18, Tspan3, Tspan5, Tspan7, Tspyl2, Tuba1b, Tubb4a, Twist2, Txndc16, Txnip, Uba2, Uchl1, Ucp3, Upf3a, Ushbp1, Usp25, Usp35, Utrn, Vegfb, Vim,
Vsir, Vwa1, Wasf2, Wasf3, Wdr1, Wdr47, Wdr62, Wls, Wnk1, Wnt10b, Wnt11, Wscd2, Xxylt1, Ybx2, Ybx3, Ywhab, Ywhah, Zbtb14, Zbtb4, Zbtb47, Zdhhc1, Zdhhc14, Zdhhc24, Zdhhc8, Zeb1,
Zeb2, Zfp14, Zfp366, Zfp414, Zfp521, Zfp703, Zfp90, Zfta, Zmym4, Zpbp, Sp2

Down-regulated or lower (746):
Hykk, Rxra, Qsox1, Tsku, Phyhd1, Oaf, Sar1b, Hoga1, Dnajb9, C1rl, Mbd1, Tprkb, Stbd1, Arsg, Ern1, Ecsit, Shb, Fahd1, Ndufa13, Elovl6, Slc33a1, Lhpp, Gstt1, Aifm1, Pdia4,
L2hgdh, Cryz, Prpsap1, Sardh, Hsd17b11, Lactb, Sord, Naa60, Rmnd5a, Aars1, Manf, Pgrmc1, Hmgcs2, Tars1, Agl, Kyat1, Tuba1c, Umps, Aldh5a1, Homer2, Shroom1, Igsf11, Hsd17b10, Rarres1, Gpsm2,
Dcxr, Acsm5, Dcun1d1, Slc19a2, Slc26a4, Cpt1a, Fn1, Tmem53, Phyh, Cldn12, Erp44, Farp2, Tfr2, Pcbd1, Alg11, Ttpa, Tcaim, Zmpste24, Ethe1, Osbp, Dhcr24, Scp2, Slc25a23, Man2a1, Rmdn2,
Fn3k, Ppp1r3b, Aldh7a1, Alas2, Eci2, Cradd, Eps8l2, Ddo, Chsy3, Cdk18, Echdc2, Marchf6, Ptgr3, Ipo7, Nit1, Fam234b, Sugct, Fah, Hyal1, Shpk, Glyr1, Golt1a, Pygl, Enpp3, Slc67a1,
Grpel2, Sirt3, Hsf2, Sack1h, Stard7, Uqcrh, Atp5mc1, Pgm3, Gbe1, Prpf19, Wbp1l, Il22ra1, Ptprf, Bphl, Rnf217, Avpr1a, Sphk2, Dhfr, Timm17b, Ccdc47, Gphn, Erap1, Masp1, Slc35b1, Slc4a4,
Sec24a, Nectin3, A4gnt, Amfr, Gpx1, Slc25a22, Ube4a, Tymp, Atf6, Nfyb, Hacl1, Rhobtb1, Mb21d2, Ntn3, Cyp51, Ipmk, Lgals9, Scly, Slc25a20, Habp4, Spsb2, Coq8a, Slc22a23, Tmem183a, Adtrp,
Tkfc, Kbtbd7, Hagh, Sephs2, Nit2, Ndufaf6, fh, Psma4, Sec63, Ncald, Flvcr2, Atxn7l3b, Mal2, Nek4, Ebp, Lmbrd2, Cadps2, Atox1, Alad, Ebpl, Entpd5, Bst2, Garem1, Rnase4, Acsl5,
Slc16a11, Canx, Ndufb11, Tfpi2, Zdhhc6, Als2, Plin5, Insig2, Gfm2, Raph1, Scap, Mthfd1, Apoe, Ndst1, Iqgap2, Bco1, Usp10, Lysmd3, Tmem97, C2cd2, Lclat1, Acot13, Cct8, Rdh10, D2hgdh,
Mims2, Uqcrfs1, Cox5a, Mia2, Copz1, Lman1, Elovl5, Slc37a4, Cep170b, Pdk2, Rtn4ip1, Slc5a1, Spatc1l, Vwa8, Psma3, Nnt, Trpc4ap, Crot, Adk, Sult1a1, Kcnk10, Rnf149, Bmp10, Pnkd, Hyou1,
Cyp4v3, Sh3bgrl2, Hsd17b7, Mettl5, Nudt12, Mia3, Gucd1, Phb2, Suox, Dcaf11, Lactb2, Prkd3, Pter, Mpst, Uqcrc2, Tmem256, Slc2a9, Mavs, Nipsnap1, Furin, Slc25a34, Ociad2, Wdtc1, Fggy, Ppib,
Ldlr, Timcc, Pnpo, Magt1, Shmt1, Lrrc3, Atp2a2, Gnpnat1, Gsr, Zfyve26, Il1rap, Abcc3, Fam131c, Sfxn2, Lars2, Fam20a, Gdf15, Gtpbp10, Prodh, Etfdh, Ptpn3, Cnpy2, Blvrb, Chuk, Ascc3,
Ap3m1, Klhdc8a, Abhd17c, Hspa5, Acbd5, Gck, Cyp27a1, Acy3, Nr5a2, Mpnd, Siae, Fam162a, Dhtkd1, Msrb1, Herpud1, Lgals8, Pdp2, Cp, Mlycd, Dnajc3, Tmem144, Dhcr7, Depdc7, Msmo1, Cyb5a,
Plxnb2, Ca8, Stard4, Bnc1, Plscr2, Ldhd, C1d, Slc35d2, Aldh1l1, Trappc11, Evi5, Fkbp4, Abhd18, Galm, Cbs, Hadha, Afg3l2, Dpyd, Atp5mj, Desi1, Txndc5, Angptl3, Kyat3, Fads2, Naprt,
Dhrs1, Cmas, Rilp, Kalrn, Nadsyn1, Lmod2, Fbxw9, Ubxn1, Dhx58, Epn1, Hs6st1, Tacr1, Clcc1, Mtus1, FTL, Sirt5, Myrf, Pex11g, Tmem102, Me3, Smagp, Fxyd1, Fgfr3, Stoml2, Tmem220,
Sec11a, Tmem205, Shmt2, Tbccd1, Hacd3, Mtnr1a, Fnip2, Gne, Atp5f1d, Tle5, Abcd3, Txn1, Rgl3, Ninj1, Gadd45gip1, Tmem150a, Pex39, Tm7sf2, Tmbim6, Nalf2, Rnf144b, Srpra, Gas2, Atp7b, Cyp46a1,
Wdr81, Rtp3, Cmtm8, Atp11c, Fndc3a, Slc13a3, Tst, Gprc5c, Ide, Galk1, Mrpl22, Npc1, Epb41, Rufy3, Tmem37, Ndufa6, Psmb1, Ak4, Slco2b1, Aldh9a1, Tpk1, Cyp2e1, Map2k2, Pemt, Mttp,
Atg5, Glyctk, Tango2, Bco2, Coasy, Apba3, Sdc2, Stat2, Dus1l, Acaa2, Acox1, Ccdc30, Ubxn4, Rcl1, Itprid2, Fdps, Ccs, Agpat3, Chn2, Prdx1, Ppa2, Cpox, Glo1, Aldh4a1, Slc23a2,
Xpot, Chac2, Rnf130, Cnnm1, Sp5, Ormdl2, Rbp4, Kdelr2, Slc25a39, Pi4k2b, Slc25a42, Prkaa2, Pyroxd2, As3mt, Ube2u, Angptl6, Dars1, Rundc3a, Mrpl14, Vkorc1, Sppl2a, Tpmt, Mis12, Dnmbp, Selenop,
Tm7sf3, Slc66a2, Edf1, Arl6ip1, Fmo5, Qdpr, P2ry4, Tgds, Ppp2r5e, Ndufs8, Ahsa1, Myo1b, Fkbp8, Pank1, Grhpr, Psmd11, Suclg2, Erbb3, Dera, Cfh, Tufm, Ddah1, Crebl2, Hspa4l, Tmem19,
Nsmf, Timmdc1, Macrod1, Aph1a, Tmem147, Hsp90b1, Lypla1, Nr2f6, Ldlrap1, Slc16a2, Mettl26, Sec61b, Slc46a1, Prxl2c, Rpn1, Tnfaip8l1, ADH1C, Adh5, Sepsecs, Stip1, Cfb, Wipf3, Ppara, Ttc23, Glud1,
Pex7, Mrpl15, Tor2a, Ttc39c, Dnajb11, Sco2, Lurap1l, Abcb7, Retreg2, Gfm1, Ephx1, Arhgef10l, Pi4k2a, Pih1d1, Lpin2, Klhdc3, Hsd3b7, Klc4, Adi1, Abcg2, Cacul1, Ganab, Pdia3, Aspscr1, Rdh11,
Gstk1, Ostn, Selenoo, Scrn3, Fdft1, Erg28, Camk2n1, Maob, Naa80, Gpld1, Tor1a, Tspan31, Lrp4, Amacr, Trh, Gss, Mlxipl, Nhsl3, Mul1, Pm20d1, Rnf103, Rhou, Lmf1, Yars2, Zfp385b,
Cimap1b, Shld2, P4hb, Slc17a5, Ppm1b, Pgk1, Mrps27, Immp2l, Golga7, Dnajc11, Ulk1, Epb41l4b, Arhgef26, Ddi2, Erlin1, Gclc, Sec16b, Aldh2, Ilrun, Lrpprc, Derl2, Pdia5, Brap, Mrps2, Preb,
Hint1, Pgpep1, Zdhhc9, CYP21A2, Uggt1, Mdfic2, Got2, Rps27l, Abhd3, Fpgs, Pecr, Clcn2, Slc25a32, Ttc38, Calr, Slc17a8, Psen2, Rab5if, Slc25a5, Slc40a1, Gamt, Gpt2, Echdc3, Hapln4, Gcat,
Sdr42e1, Eppk1, B4galnt3, Them4, Srr, Slc35a3, Enpep, Amt, Epha1, Plpbp, Lzts3, Mtarc2, Gmps, Mrps5, Klhdc7b, Ranbp10, Hlf, Selenot, Pctp, Prob1, Oaz1, Slc35d1, Pacsin3, Akr7a5, Slc25a15,
Scrn2, Sptbn2, Cdh18, Fads6, Uqcrq, Prlr, Hsd11b1, Sdc1, Ddt, Acaa1a, Mocos, Gclm, Ppip5k2, Mrpl12, Lap3, Pcyt2, Pex6, Gldc, Atp1a1, Ncoa4, Sec61a1, Txn2, Creg1, Slc29a1, Rida,
Mgst1, Fndc4, Sowahb, Esd, Fkbp2, Ildr2, Eif4ebp2, Cers2, Tlcd2, Pex11a, Epb41l5, Ireb2, Ugp2, Acad10, Thtpa, Stard5, Ifrd2, Itch, Acy1, Setdb2, Cox7b, Rabl3, Nqo2, Suclg1, Tmem238,
Ipo8, Reep6, Tmem106b, Slc39a9, Decr2, Scnn1a, Plekha6, Rnd1, Msra, Dixdc1, Acadvl, Acsf2, Sh3d19, Rhpn2, Impa1, Rnf5, Nudt8, Ube2g1, Lrit1, Mtfp1, Sod1, Eny2, Acad11, Slc20a2, Dennd5b,
Atp5f1e, Narf, Pals2, Galt, Retsat, Bccip, Pdcd6, Lamp2, Zfp706, Nadk2, Fads1, Hmgcl, Pstpip2, Gcdh, Ndufs6, Nox4, Mindy1, Slc31a1, Endog, Ei24, Ctso, Gapdh, Ddrgk1, Pard3, Dgkq,
Hectd1, Rpl36al, Suds3, Pafah2, Pik3c2g, Hdac11, Ephx2, Mip, Abhd14b, Rdh16, Idi1, Nbr1, Lsr, Hspe1, Fastkd1, Fmo4, Ggact, Mtfr1, Tor1aip2, Tiam2, Mix23
